Gene list: MSL2
Organism: Homo sapiens
Source: Harmonizome dataset CM4AI KOLF21J CRISPRi Gene Perturbation Atlas
Set type: gene perturbation
Association: gene-gene perturbation associations by differential expression of gene A following perturbation of gene B
Measurement: gene expression by RNA-seq
male-specific lethal 2 homolog (Drosophila).  (NCBI Entrez Gene Database, 55167)

Increased expression (281):
ZNF285, PLEKHD1, TMEM191B, CACNA1I, RLN1, APBB1IP, B4GALNT1, TICAM1, TMEM190, HSPB6, APLN, PIK3IP1, ACTG2, ISM2, PALMD, TMEM176B, GAPDHS, CXCR2, MUC1, GUCY2F, RPL3L, PODNL1, MINAR2, GPR146, PGM5,
GPAT3, CDH5, MYO1A, GALR3, BTK, EQTN, CD1D, TMEM184A, CNTN2, CELF3, PTX3, NPAP1, SCN2A, RNASE9, KRTAP4-9, GIP, ZNF491, AKR7L, LRRD1, MILR1, ALPK2, SLC39A5, SLC9C2, ATOH8, GFAP,
ANKRD34A, ABCG5, ADAM20, GPR22, SSTR5, GABRA4, ADTRP, SGPP2, XCL1, GMNC, LGI1, UCP3, SPDYE11, TTLL8, ZNF556, PDE6C, DUSP13B, FMO2, FOXN4, ACSL5, PIRT, SMTNL1, ABCA9, LEKR1, CSAG1,
HNF1A, GDF9, GPR83, PLN, NECTIN4, SMIM45, RHEX, SMIM43, CFAP299, MAJIN, DNAAF6, TENT5D, DIPK2B, CBLIF, GPRASP3, SPATA31G1, OPN5, CELA2A, NR0B1, RPS13, PRB4, ZNF436, HHEX, WEE2, SBK3,
TPBGL, CD79A, GJA9, SIX2, LY86, PCDHB13, TUBA3E, MS4A13, CACNG2, S100B, CCDC121, LEF1, BHLHA9, DMBX1, DNASE2B, CXCL16, LRTM3, VSX2, PDE6A, HSD17B3, CCL25, SCNN1B, KLK15, DNAJB13, GAB3,
IGFBP5, RAB40A, EXTL1, LRRC43, FNDC9, KIF4B, SDR42E2, TMEM31, TCF21, CMTM2, POC1A, DMRT1, SCNN1D, IL19, POF1B, ALOXE3, LMOD2, PCDHGA3, PCDHGA4, FAM209B, FAM209A, SLC47A2, HNRNPC, CAMK2B, SERPINA5,
GSTT2B, C11orf97, MS4A1, CXCR6, GCOM1, SMIM24, KLF9, CCL17, DAPL1, RBP4, ST18, PADI3, ZPLD1, CALML5, OPTC, CASR, TAS2R46, MEPE, CCDC70, SYT5, LANCL3, WDR53, GOLGA8H, MS4A12, GCNT3,
UPK1A, ZC2HC1B, PHGR1, C17orf100, STMND1, ITLN2, EPX, TMIGD2, SLC25A34, FGF18, LGALS14, GCGR, RTN4RL1, RGS8, YY2, LAYN, HTR2B, H2BC26, CLDN18, WDR93, FEZF1, NRG1, TMEM132A, GLIPR1L1, TNNI3K,
NCKAP5, ITCH, ATF3, CNBP, NRDC, PITPNA, IRF1, METTL23, ABCF3, ARL4D, FANCD2OS, SPTBN5, STRA6, HPCAL4, RBL1, MLYCD, SMARCA5, ARFGEF2, FDPS, POLR2F, SRXN1, PRSS8, CWC27, FKBP11, CNOT11,
USP32, CUL5, H2AC25, DNAH6, KXD1, PARD3B, DHFR, ARLN, SH3KBP1, HTRA1, SORT1, DVL2, KTN1, SH3PXD2B, PSKH1, GMEB1, INO80B, SLC35B2, SERINC3, RHOBTB3, PEAK1, IFNAR2, SLC3A1, BATF3, ZNF723,
CPM, FLT3LG, PCDH19, CA9, BHLHE41, EEF1A1, INTU, PKD1L3, ZNF235, EFHC2, CDS2, NPC2, INTS2, ETNK2, BOD1L1, UBAP1, GPN3, PCDHA4, EMB, CRABP2, KRABD5, TOMM40, NEB, ADAMTS3, CNTNAP1,
ADAM19, RPL13A, TMSB4X, NUCB2, PGBD4, POLR1F

Decreased expression (146):
CACNA1G, RBKS, BUB1B, POM121L2, ITM2C, ACSL6, INPP1, POU3F4, CHAC2, SRC, MMP21, CFAP90, CCDC78, TRPV2, MANSC4, ZNF703, KLHL35, ACTA2, SHD, HYPK, TEKT3, LOXL4, STK31, MEIKIN, INSL3,
PAG1, B3GNT3, DES, THPO, TEKTIP1, EXOC3L1, GTF2A1L, KLK4, ILDR2, TRPC7, C2orf72, ITGA10, SMIM36, SPACA9, KLK14, TLR3, MATCAP1, HSH2D, TIGD6, AHRR, MEIS2, TMPRSS6, ANO3, TBC1D3L, C9orf43,
GOLPH3L, PUM1, GDF15, DNAJC11, SPDYE21, SYPL2, CCDC63, DHFR2, JAZF1, DOCK10, CELSR1, CCDC141, EGLN1, BBOX1, DIO2, DHX36, LRP12, EYA1, SLC44A4, MRO, FOXO6, PHETA1, SNAP91, OLFML3, FHDC1,
BEX1, ZNF572, MASP1, CERCAM, TRIM35, EML3, SEMA6A, USP20, DCXR, MSL2, NEK6, NUAK2, UCMA, OR52A1, NANOS1, INKA1, UBAP1L, MSANTD3, EFR3B, DTX3, CCDC60, GOPC, FAM114A2, SHC3, PRNP,
C1QL1, CDHR2, RANBP9, SHFL, ADAMTS16, MMP15, DEGS1, SLC13A4, LZTS2, SGPL1, KCNH1, LYSMD1, PHLDB3, MYCBPAP, GHDC, CCDC74B, IL20RB, NHERF2, CTNNBL1, PLPP3, PATZ1, FRAT1, MARCHF9, F8, SEPTIN11,
NCOA3, TRIB3, MTFR2, RBM17, OMA1, POU3F1, MED4, TCEAL4, PMEL, SLC35D2, TGS1, DMWD, MZT1, EED, EIF2AK3, MRPS28, ZMYM3, DVL3, MAML3, SCN5A, SELENON
